Organism: Homo sapiens
Source: Enrichr library RNAseq Automatic GEO Signatures Human
Set type: genes differentially expressed between conditions of a GEO RNA-seq study

Up-regulated or higher (250):
ABCA1, ABLIM1, AC007325.2, ADAM23, ADGRV1, ADORA2A, AGTPBP1, ANKRD12, ANKRD36C, AP000275.65, AP000295.9, AP000347.2, AP000769.1, ARHGAP11B, ARID5A, ASB2, ASPM, ATAD2, ATP8A1, BRCA1, BTG1, BTN2A2, BTN3A2, BUB1, CASP1,
CBX1, CCN2, CCNE2, CCR1, CD28, CD38, CDK1, CENPE, CENPF, CEP152, CEP192, CFHR3, CIITA, CKAP2L, CKAP5, CPNE3, CREG1, CRYBA4, CRYBB1, CTD-2116N17.1, CTSB, CXCR4, CYFIP2, DCP2, DDX21,
DDX60L, DEK, DENND4A, DERL3, DOCK10, DTX3L, ECPAS, EGR1, EMID1, EML5, ENC1, EPB41L2, EPB41L4A, EPRS1, ETV5, FAS, FNBP1, GCNT1, GLUL, GOLGA2P5, GOLGA8B, GOLM1, GPD2, H1-2, H2AC11,
H2AC18, H2AC6, H2BC11, H2BC12, H2BC12L, H2BC21, H2BC4, H2BC5, H2BC6, H3C14, H3C15, H3C8, H4C14, H4C16, H4C8, H4C9, HEATR1, HERC5, HIVEP3, HJURP, HLA-DMA, HLA-DMB, HLA-DOA, HLA-DPA1, HLA-DPB1,
HLA-DQA1, HLA-DQA2, HLA-DRA, HLA-DRB1, HLA-DRB3, HLA-DRB4, HMGB2, HMGCR, HMGCS1, HMMR, HSP90AB2P, HSPA8, ICOSLG, ID2, IDI1, IGFBP3, IGFBP4, IL16, IL21R, IQGAP1, ITGB5, JAK1, KCNQ3, KIAA1549L, KIF14,
KIF15, KIF18A, KIF20A, KIF2C, KLF7, KRT7, KRT81, KRT86, LACC1, LAIR1, LANCL1, LARP7, LCP1, LEF1, LHFPL2, LPGAT1, LY75, MCM4, MCM6, MDM4, MERTK, MMP9, MORC1, MRE11, MSMO1,
MT-ATP6, MT-ND1, MT-ND4, MTMR10, MTND4P12, MTRNR2L1, MTRNR2L11, MTRNR2L12, MTRNR2L4, MTRNR2L6, MTRNR2L8, MYL12A, MYOM1, NCAPG, NDC80, NEIL3, NT5C1B, NUSAP1, OLFML2A, OR2B6, P4HA2, PALLD, PALM2AKAP2, PARP14, PASK,
PCP4, PIM1, PLCB1, PLEKHB2, PLEKHG4B, PON1, PPP1R16B, PRODH, PRR11, PSIP1, RAB8B, RABGAP1L, RANBP2, RANBP6, RBM47, RELCH, RESF1, RGS3, RNF169, ROR2, RP11-1012A1.4, RP11-434D12.1, RP11-726G1.1, RP11-745O10.4, RP5-850E9.3,
RPS6KA5, RRM1, RUMY1, SATB1, SCD, SCLT1, SCN3A, SCNN1B, SEMA5A, SERINC5, SGK1, SIM1, SKA3, SMC1B, SMC5, SMYD2, SPC25, SPDYE1, SPIRE1, SQLE, STK17A, TAF4B, TBC1D27P, TCF4, TFRC,
TMEM229B, TMEM232, TNFRSF10A, TOP2A, TOX2, TPST2, TRAM2, TTF1, TTN, TXNIP, VPS13C, WDHD1, WIPF1, XIRP1, ZAP70, ZC3H11D, ZDHHC11, ZFP36L1, ZFP36L2, ZFYVE16, ZMYM1, ZNF107, ZNF473, ZNF714, ZNF740

Down-regulated or lower (250):
ABCA3, AC002310.11, AC018755.16, AD000671.6, ADAM15, ADGRL1, AIG1, AMPD1, ANKRD34A, ANXA2, APBB1IP, APLP1, ARHGEF11, ARHGEF25, ARHGEF37, ARL2, ATOSB, ATP1A3, ATP8B2, ATRAID, AURKA, BCAR1, BCKDK, BEX3, BLVRB,
BMP6, BSCL2, C1R, CA11, CA13, CACNB3, CAMSAP3, CBFA2T3, CCDC85B, CD70, CDC42EP3, CDKN1A, CDKN1C, CH17-264B6.4, CHPF, CHRDL1, CLSTN2, CNN2P1, COASY, COQ4, COX6A1P2, CRIP1, CUTA, CYB561, CYTIP,
DALRD3, DAPK1, DBNDD1, DBP, DCTN2, DENND1C, DIXDC1, DNM1, DUSP22, EDEM2, EHD4, EMP3, EPB41L1, EPS8L2, ERBB3, ESYT1, FAM131C, FBXO6, FCGRT, FGFR3, FKBP11, FLVCR2, FTL, FUZ, FYN,
GAA, GABBR1, GALNT3, GATA4, GIPC1, GNAL, GNAS, GNG7, GPRIN1, GRK5, HCFC1R1, HES7, HEXIM1, HID1, HS3ST3B1, HSPA1B, IFI6, IFITM1, IFNLR1, IGHA2, IGHG1, IGHG2, IGHG3, IGHGP, IGLC1,
IGLC3, IGLV3-21, IGSF8, IL6R, ISYNA1, ITGA8, ITM2A, ITM2C, KCNQ1, KDM5B, KIAA0040, KIAA0513, KLF2, KLHL29, LARGE1, LCMT1, LDLRAP1, LGALS1, LMNA, LOC102724560, LRFN3, LRP1, LRRC3, LY6E, MAN2B1,
MAPK9, MAPT, MARK1, MCAM, MCC, MCTS1, MEX3A, MIR1199, MLLT11, MLST8, MPST, MRAS, MRPL34, MYBPC2, MYDGF, NECTIN2, NFIX, NID2, NOVA2, NRGN, NXPH4, OAS1, OAS2, OVCA2, P2RY6,
PACSIN3, PCK2, PCOLCE, PECAM1, PLD3, PLD4, PLOD1, PLPP1, PLPPR2, PLTP, PLXNA2, PPFIA3, PRDX2, PRKACA, PRKCB, PRR15, PRR7, PRXL2B, PTENP1, PTK2B, PTMS, PYCARD, RAB11FIP5, RAB26, RAB33A,
RAB36, RABAC1, RASD2, RCN3, REEP2, REEP6, RNASEK, RP11-438J1.1, RP11-561C5.4, RP11-697E2.6, RP11-864I4.1, RPH3AL, RPS28, RTL6, RTN4, S100A10, S100A11, SAMD9L, SCAMP5, SCRN1, SELENOM, SEMA6B, SEPTIN3, SERPINE2, SEZ6L2,
SH3BGRL2, SH3RF1, SIGMAR1, SKI, SLC16A14, SLC25A22, SLC37A1, SLC38A5, SLC44A2, SLC50A1, SLC6A8, SLCO3A1, SMOC1, SNX33, SORBS3, SPATS2L, SPEG, SPTBN2, SRRM3, STAT1, STC2, STON2, SULF2, TCEA2, TGFB2,
TLE2, TLX2, TM7SF2, TMCC2, TMEM205, TMEM256, TMEM256-PLSCR3, TMEM98, TMSB10, TNNT1, TRIB1, TRPM4, TSPAN33, TUFM, TXNDC5, UBE2QL1, UCKL1, UROD, VAT1, VIM, VXN, YIF1B, ZDHHC11B, ZNF385A, ZNF467

Gene list: Aurora Phosphorylates Methyltransferase Nsd2 GSE163589 1
Study: GSE163589
